Organism: Homo sapiens
Source: BioGRID ORCS
Library: Avana (CRISPRn, knockout, Cas9)
Format: Pool, negative selection
Genes scored: 17670
Analysis: CERES
Hit criterion: Score.2 (FDR) < 0.05
Study: Meyers RM (2017), PMID 29083409

Hits (1977):
PSMD7, RAN, POLR2L, PSMA6, EIF2S1, LSM2, CHAF1B, WEE1, ANKLE2, CCT3, PSMD14, GINS2, CDC16, EEF2, DPAGT1, PSMB3, SNRPD1, UTP4, PPWD1, DTL, HNRNPK, POLR3A, YRDC, SNRNP200, PSMA1,
PSMB5, CDC123, CDC45, POLR1C, BUB3, RFC2, FARSB, YARS1, NEDD1, PCNA, CDCA8, KPNB1, MASTL, ESPL1, CDK7, PSMA2, POLR2J, SLC39A7, SF3B3, LUC7L3, RPL12, PRPF19, NEDD8, POLR2E, DBR1,
SMU1, VCP, MAK16, RPL23, RUVBL1, UTP15, ATP6V1B2, SRSF2, SNRPF, ANAPC11, PUF60, SDE2, DHX37, DHX8, TXNL4A, INTS11, MMS22L, TRMT112, RCC1, SF3A1, GUK1, RPL37, SNRPB, RNGTT, CDC23,
MYC, XAB2, PSMA3, COPB1, RRM2, DDB1, PHF5A, KIF11, SARS1, NARS1, WDR43, TSR1, DONSON, SBDS, ETF1, NUDT21, PSMB4, ISCU, POLR3H, TARS1, SPC24, AURKB, INTS9, POLR2A, RPS20,
CENPN, NSF, ALDOA, CLTC, EXOSC8, SS18L2, CHEK1, POLR2B, RACK1, PLK1, ATP6V0C, MTREX, METTL16, CCT4, ATP6V0B, POLE2, COPG1, SF1, RRM1, TOP2A, LRR1, RABGGTA, DDX55, COPS5, PRPF8,
RPS11, POLR1A, ATP6V1F, TUBB, PELO, AARS1, DDX49, PAFAH1B1, SOD1, POLR2I, HAUS1, SNU13, CDC27, SNRNP25, DDX56, TRAPPC3, TRNT1, PSMD6, WDR82, TIMELESS, RPA1, RPL11, LTO1, TBC1D3C, DNAJC17,
BUD23, MIS18A, ATP2A2, RPS13, UBL5, POP5, SNRPE, BRF2, LSM8, PSMB6, PELP1, YJU2, MTBP, ECT2, CDK9, UBTF, SFPQ, USP36, EIF3A, RPL8, DYNC1I2, PWP2, FBL, CDK1, WDR75,
RPAIN, PSMA4, TUBGCP2, POLE, SBNO1, CTDP1, COPS6, CENPW, RUVBL2, U2AF1, CIAO3, NCAPG, SYS1, RACGAP1, ALG2, DDX47, DDX10, SAP30BP, MVK, NUP133, BUD31, SUPT6H, NDC80, SRBD1, NCBP2,
ATP1A1, ZMAT2, VPS25, NIP7, GPN1, XPO1, DDX41, POLR3B, SF3B5, RPL18, POLR3K, SF3A2, PFDN2, RPS9, PRPF31, SPOUT1, MCM7, IMP4, POLD3, CARS1, DHDDS, WDR18, TIMM10, BIRC5, EIF2B3,
COPB2, NUP85, PDRG1, DDX54, ANAPC2, CDC5L, EIF3B, PRMT1, RSL24D1, PRMT5, CHMP6, TRRAP, SMC2, MCM5, LYRM4, HAUS5, NELFB, RPL4, FAU, RPS6, CDC20, ECD, ANAPC4, HSPA9, SNAPC1,
PPP1R12A, WDR7, TAF6, NOL10, URB1, RPS29, PRELID1, SNRPD2, HNRNPH1, UTP20, EIF3I, ADSL, PRPF38A, MED30, SNAPC5, NOP58, CLNS1A, NCBP1, PSMD4, WDR74, MDN1, DUT, WDR12, NCAPD3, BUB1B,
GTF3A, WDR55, PCBP2, NFS1, SF3B4, SRSF7, RPL27, RANGAP1, RPL9, ARL2, CRCP, TAF1C, SAP18, RBM22, HINFP, PSMC5, COPA, MED11, KARS1, DHX33, DMAP1, TTC27, SNRPA1, RPS15A, ERH,
DTYMK, IARS1, ACTL6A, PRIM1, RPAP1, NACA, SRP54, RFC3, YKT6, GGPS1, DCTN6, XRCC6, GAPDH, MED8, CENPK, LSM7, NUP93, MCM4, POLR2C, ALG11, INTS3, RFC5, CCT2, CFAP298, RPL19,
GEMIN5, RPL14, PDCD11, RRP12, EIF3CL, SRSF11, RPL10A, VARS1, NOP2, TUT1, ITGAV, NOC3L, SEC13, QARS1, RPS16, RPS17, GPN2, TRAPPC1, IMP3, ELP5, DDX42, NUP43, DYNC1H1, THOC7, TUBGCP3,
NUF2, GTF2A2, USP5, TRAPPC11, TNPO3, EIF1AD, IPO11, GINS1, SAE1, PAK1IP1, RNPC3, WBP11, NUP205, SRSF3, RBBP5, SNRNP35, BYSL, CPSF4, PMPCA, PSMG4, RABGGTB, PSMD13, PKM, RPL3, PSMC3,
RPL18A, AIRIM, CDC6, PRC1, PSMD3, TOE1, MIS18BP1, CDT1, RAD21, CPSF1, PRPF38B, CNOT3, CCNA2, PDCD2, EIF4A3, MCM2, GSPT1, TONSL, PAXBP1, PRPF6, SRP14, SNRNP27, ATP6V1A, WDR5, PPA1,
DAD1, ATP6V1G1, TMA16, ARIH1, TINF2, TBCB, SEC61A1, RPS8, IK, HARS1, OSGEP, ZPR1, PMPCB, CLP1, UBR4, DYNLRB1, NOP9, U2AF2, KRR1, RBM8A, NCAPH2, COPS3, RPS3, NCAPG2, RBM25,
AFG2B, ISY1, THAP1, GMPS, TOMM22, RPP21, POLR2D, TANGO6, GINS4, SNAPC2, PSMB2, WARS1, SSU72, TBL3, UBE2M, COPZ1, NPLOC4, RPL7A, UBIAD1, UFD1, POLR3F, NOC4L, NAT10, DDX23, NOP56,
ELP6, EXOSC2, CHERP, TUBGCP4, PPP4C, SNW1, EXOSC4, SSRP1, PES1, BRD4, EIF3G, EIF3E, CKAP5, RBBP8, RPL35, AHCTF1, FCF1, TCP1, RPS25, POLR1B, RPL7, LSM6, PABPN1, SNRPG, PPP2CA,
EFTUD2, ACTB, CENATAC, NAA50, TUBG1, CWC22, ZMAT5, CHAF1A, GPN3, TFRC, TRAPPC8, CACTIN, CHMP5, NUS1, ZNF830, FERMT2, RPL17, SACM1L, TRPM7, EIF5, PSMA5, RPL24, INTS1, TMEM258, NDOR1,
POLR2G, CSE1L, DHX15, KIF18A, EPRS1, RPS18, SMC4, RPL32, SNAPC3, RNMT, SEC61G, NOL9, COPS4, LETM1, RPLP0, PFDN6, TBC1D3H, H3C15, RSL1D1, KIF23, CTPS1, MARS1, NAA15, MAT2A, GTF2E2,
PSMG3, SMG1, ELP3, VRK1, CRNKL1, CTCF, NMD3, SART3, RPS28, CPSF3, INCENP, RPA2, CHMP4B, PCBP1, MTOR, RPLP2, ESS2, DHODH, SMN2, MRTO4, SLU7, TXN, ZNHIT2, TOP3A, PHB2,
TBCD, NOP10, CNIH4, ABCE1, MMS19, CIAPIN1, CHD4, IPO13, ORC6, EIF4A1, PHB1, EIF2B2, SNRNP70, PCID2, FOXD4, POLD1, GRPEL1, ILF3, MIB1, HSPA5, SNRPC, RAE1, BMS1, CHMP2A, INTS5,
SMC3, VPS28, RPS24, CIAO1, VHL, CCNH, PRPF4, RIOK1, CCDC86, LSM3, ARHGEF7, ELOB, SMARCB1, BRIX1, DCTN5, SRSF1, HEATR1, SPCS3, PAM16, EP400, ARCN1, RPTOR, CDC7, OIP5, SUPT5H,
XRN2, DNM2, HYOU1, POLR2K, BANF1, TRAPPC4, SEPHS2, RAD51D, RPS19, TUBGCP5, RPS14, SF3A3, NOP14, PABPC1, PGD, SUPT16H, KANSL3, IARS2, TBCC, NMNAT1, RBBP4, MED22, C9orf78, EIF3D, GNL2,
CUL2, TAF5, CPSF2, UBA2, GNB1L, LONP1, NUTF2, TPR, NOB1, PPP1R2, PSMC6, ALG1, AQR, RFT1, RPL27A, INTS7, PPP1R8, KAT8, RPS27A, PLRG1, ARGLU1, EXOSC6, PPP1R10, UTP3, EXOSC5,
RBM19, HAUS4, BANP, CDC37, TYMS, KCTD10, PSMD1, RPL36, SRFBP1, RPA3, SPC25, EIF3M, RPL37A, RAD51, RRN3, PSMD11, GTF2B, SRP68, XRCC3, NIFK, NLE1, NSMCE1, AK6, NSA2, PSMC1,
UBE2I, COPS8, UPF2, KIN, CIAO2B, PMF1, MED6, PSTK, RPP40, TLN1, RRS1, RPL5, RPL31, PSMD2, RRP7A, TTK, WDR77, RPS15, CDC42, PRELID3B, PCF11, GTPBP4, MAD2L2, TERF2, POLR1H,
PIK3C3, RMP64, NCAPD2, TICRR, EMC7, UPF1, NAMPT, NOP16, NUP107, RPL13, NVL, TRIAP1, PSMA7, SYMPK, POLR1F, PPIL4, SHQ1, ARF4, NUP160, PREB, NELFA, PLK4, HMGCS1, TSEN54, METTL14,
PPAN, ZC3H18, VPS4A, RPP14, RPS12, ADSS2, GBF1, HNRNPM, HAUS6, RPP30, DHFR, NOL12, THOC1, WDR3, PKMYT1, RBM28, BORA, PPP6C, CSNK2B, LARS1, GPS1, GMPPB, USP8, INTS4, FARSA,
NSMCE3, SCFD1, HNRNPC, GRB2, NAE1, EXOSC10, ACTR2, HMGCR, RAD17, ZNF407, HNRNPU, SYF2, ZNF207, SETD1A, SPRTN, CDK6, SMNDC1, TAF7, ZBTB11, TBCA, EIF4E, ELP1, CHMP7, POLR1E, ILF2,
MNAT1, RPL38, SMC6, CDIPT, SRP19, PSMC2, HDAC3, GEMIN6, HSPE1, TTI1, GTF2E1, MFAP1, SKA3, GARS1, RPS5, LSG1, ABCF1, NRDE2, SNRPD3, WDHD1, NFYC, AP2M1, YEATS4, MCM6, EBNA1BP2,
SNF8, USPL1, YJU2B, SRRM1, ESF1, PSMC4, SRP72, FBXO5, CDK11A, MAGOH, EXOSC7, SENP6, DDOST, KRI1, NUP98, MEPCE, POLR3C, URI1, RPN1, EFL1, PPIE, CDC40, CDAN1, CEBPZ, POLR2F,
SLC7A6OS, PPAT, CDC73, NRF1, MED4, PTPN23, NAPA, POLR2H, SF3B2, GEMIN4, URM1, KCMF1, ALG14, NOL6, MCL1, KDSR, SNUPN, PHAX, LSM5, PI4KA, SPCS2, ANAPC1, HAUS8, NUP88, RPS3A,
GTF2H4, NXF1, XRCC5, POLA2, LSM4, RPL23A, RPL26, EMC3, EXOC3, SFSWAP, POLD2, DIMT1, NUBP2, SRF, SMARCA2, EIF4G2, SF3B6, UBAP1, MCM3, THOC5, THOC3, JAZF1, SUPV3L1, PFAS, RPE,
DIS3, CAPZB, SRCAP, EIF2B1, RAC1, MVD, PSMB7, VPS13D, AP2S1, HSPD1, MPHOSPH10, ELAC2, RCL1, STX5, TSPYL5, CENPA, METTL3, MAU2, DNAAF10, RFK, WDR70, RBBP6, SNIP1, RTTN, IFITM3,
PAF1, PRPF3, CENPH, HSCB, UFM1, PFN1, TTI2, SON, YPEL5, RBM14, RBMXL1, TUBGCP6, BAMBI, ATIC, CCT5, SPDL1, ENO1, VMP1, THAP11, DDX24, SLC7A5, ZC3H8, ZNF236, CCT6A, NHP2,
GINS3, PRPF40A, CMPK1, VIRMA, AURKA, IPO7, NOM1, TXNL4B, NUDC, DPH3, MED17, WNK1, GTF3C6, BRF1, CCNK, CUL1, DHX16, PSMD12, NUP214, CAD, RTCB, IPO9, MED26, U2SURP, NOL11,
UTP23, MRPS21, TIMM44, DDX51, POTEG, UQCRH, SNAPC4, EXOC4, AKIRIN2, YAE1, ACTR8, TAF1B, TTC1, KTI12, HAUS3, GMNN, DDX21, UQCRFS1, DHPS, NOL8, TIMM9, ACTR6, OR4F4, SMG5, TPI1,
XRCC2, MAD2L1, GTF2H1, EIF3F, AAMP, H2BC11, POLR3D, PCYT1A, ATP6V1C1, TFIP11, VPS41, TARDBP, RPL6, TTC4, CTNNBL1, AFG2A, CPSF6, TAF1D, ZNF574, ZBTB35, STRAP, CMTR1, PPP1R11, UBC, EIF6,
HYPK, PAICS, DDX59, ERCC2, GLRX3, ZCRB1, SMC5, ELL, DCTN2, USP37, POT1, KRABD5, RBM17, ANKRD20A2P, ST20-MTHFS, MYBBP1A, NSL1, NUP155, RAD51C, ATR, RBM39, CCAR1, COG3, ZNF559, LTV1,
RNF20, CYCS, SKP1, RAD9A, EIF2B4, TPX2, CTU2, DOHH, TUBA1C, CHCHD4, GNL3, DCTN3, ARFRP1, EIF5A, MRPL57, ICE1, TSG101, HSP90B1, RBM18, GTF2H2C, IFITM2, GTF2F2, PPRC1, TOMM40, HNRNPL,
ATP6V1D, EIF4G1, CCT8, ANAPC5, GTF2A1, RIOK2, SGO1, NOL7, CHORDC1, DHX29, PWP1, CTC1, RPS2, EEF1G, SUGP1, RPF2, UBE2L3, UROD, RPL15, TRA2B, GTF3C4, RPIA, UMPS, DDX6, POP1,
GTF3C2, CCDC174, SURF6, TRAPPC5, SIN3A, RRP1, VMA12, PPIL2, UTP25, KIF14, SRRT, PGAM1, SART1, GTF3C1, GRWD1, BOP1, SEM1, INTS14, RARS1, HGS, RRP15, CCDC59, NUP153, TAF2, KANSL1,
ATP6V1H, UBA3, VPS33A, PLA2G10, USP39, CUL3, ARMC5, RPS7, UTP18, DARS1, NPAT, COX7C, AHCY, POLR3E, DHX38, CSTF1, EIF3H, BARD1, PSMB1, MED7, NUBP1, MIS12, TIPIN, CFLAR, NFYB,
PRDM10, CHTF8, SF3B1, TEX10, NCAPH, EIF2B5, RPL7L1, ITGB5, VMA22, DENR, SEC16A, EIF4B, NOTCH2NLA, LCE1C, RPLP1, EXOC5, TAF1A, BCAR1, HJURP, TSEN2, RSRC2, PDAP1, RPAP2, ATP6V1E1, CIT,
AQP7, TOPBP1, URB2, TOP1, TMED7, EEF1A1, EXOSC3, EEF2KMT, INTS8, INTS2, FMC1-LUC7L2, RPN2, VPS18, RPS23, CTR9, ACTR10, TGS1, ARMC7, GJA3, ORC1, TEN1, AATF, OSTC, ROMO1, RTF2,
AGAP6, RNF40, DNAJA3, SRSF6, LRRC37A3, PPP1R7, CEP131, UQCRC2, FPGS, FDXR, ASF1A, FAM25G, GOSR2, CRKL, ANLN, CTDNEP1, PSMD8, YARS2, DDX18, RPL17-C18orf32, RNPS1, FTSJ3, RPL34, NAA25, GFPT1,
SKIC8, IMPDH2, THG1L, MCMBP, CEP192, CHCHD1, OR1J1, HOXD13, GTF3C5, CHMP3, ACTR1A, ORC5, TIMM29, SINHCAF, NUCB1, DDX20, GABPB1, LSM11, MCM3AP, FNBP4, GALP, COG4, EEFSEC, TIMM22, WTAP,
SUMO2, CNN2, SEH1L, MRPL10, MED28, UBA52, METAP2, EDC4, SASS6, NUP54, KNL1, MRPL34, GLE1, PNN, RFC4, PPARGC1B, TPT1, AFG3L2, DDX5, UTP11, ELP2, STRN, FXN, CENPT, MRPL27,
PPY, NAPG, TMED2, MOCS3, STIL, NDUFAB1, GART, NAA35, STN1, DDX19B, ARPC3, CDC26, LSM10, TAF10, EPN3, MZT1, MYO1H, BDP1, PPP1CB, MTHFD1, GPX4, RTF1, CNOT9, SUDS3, KANSL2,
CCT7, WDR25, RBAK-RBAKDN, ZNG1B, TSEN34, NKAPD1, BTBD9, MRPL4, RPL41, ERCC3, CSTF3, MRPL38, UXS1, TRAIP, GFER, ATP5F1D, LENG8, ZCCHC9, BRAT1, EXOSC9, RGPD6, MRPL33, ARPC4, CLSPN, ZFP90,
PMVK, SPATA31A6, SEC61B, CFD, NUCLEOLIN, WAC, MRPL21, REV3L, BCLAF1, HMGN2, FIP1L1, UFL1, KAT5, TRMT5, DDX27, OR5K2, NUP62, EXOSC1, RTRAF, DCTN4, CDK2, PNISR, STX18, CDCA5, ZNHIT3,
FAM86B1, WDR26, ZNF492, CNOT1, RPAP3, TAF8, SLC35B1, BCS1L, MED20, SKP2, OR4F21, ZNG1C, TICAM2, VPS37A, SRP9, ZNF317, NAA20, MMACHC, NDUFS5, HAMP, ZNF442, MRPS23, CRIPTO, GTF2H2, BAP1,
EWSR1, RPL36AL, FAM32A, FGF10, H2BC13, UTP6, MRPL18, DSN1, CFDP1, LIN9, NOPCHAP1, PNPT1, NOP53, GABPA, PGS1, INTS15, PPP2R1A, SEC63, NBEAL1, NAF1, CWF19L2, NRBP1, UBE2N, LRPPRC, CENPC,
GGTLC2, RAB7A, MRPL43, CEP55, ISCA2, TBCE, TNNT2, OR7A17, PRRC2A, ETFB, RTEL1, TELO2, NOC2L, TUBB8, SRPRA, NSMCE2, RPS19BP1, CDK12, ANAPC10, TOMM20, WDR73, GEMIN7, FEN1, CYC1, TARS2,
HSPE1-MOB4, H2AC20, MED18, WWTR1, MRPL41, PTK2, LIN52, EXOC1, HIRA, PDCD7, MRPL32, VPS51, PPAN-P2RY11, COQ4, BET1, ACIN1, BNIP1, TOR2A, GTF2H3, BUB1, MRPL49, ZNF254, PRPF18, ZWINT, PIK3R4,
HBS1L, TPP2, NELFCD, ARRB1, H2BC6, MRPL55, EMC1, RPS27, FNTB, NFE2L2, BCAS2, YBX1, VPS72, UBA5, RBM42, H3C13, UAP1, PAGR1, TAF12, DR1, NHLRC2, COG2, ATF4, BRCA1, KLC2,
TBC1D3B, PYM1, PDCD6, HMGA1, TTF2, LINC03124, RANBP2, MRPL53, COX17, OTOP1, TIMM23, PFDN1, IFT70A, DDX11, CCND1, CPAMD8, SDAD1, MRGBP, FNTA, YTHDC1, ZNHIT6, WDR46, PTPA, DSCR4, MON2,
KIF20A, POGZ, MRPL12, GTF2F1, ISG20L2, ELMO2, TEDC1, KRAS, ASH2L, DDX46, MRPL39, SDC1, NCOA4, RPS10, KATNB1, LYZL4, OR6F1, POLRMT, MRPL15, FSAF1, FAM133B, WBP1L, SLC3A2, SDHD, SRRM2,
RBM48, CCNB1, GOLGA6A, NUDCD3, SLC25A3, ITGB7, TPRKB, RHEB, RUMY2, ACSL3, GSDMA, PTTG1, ATP5MF, PSME1, ALYREF, DHX36, INTS12, NIPBL, PTPN1, ANKRD17, LMNA, TRMT6, TMX2, C19orf53, SLC7A8,
ZSCAN20, PPP1CA, C1D, H2BC4, AGAP5, LMNB1, UNC45A, KRT10, OR7D4, TBP, SGF29, UBE2H, BUD13, MRPL35, RPSA, TIMM13, COX5A, UQCRB, TMED8, ING3, PFDN5, GCN1, COPS2, NDUFB4, TTF1,
ALG1L1P, USP14, MTPAP, WSCD2, DRG1, MYH9, OR1J4, CLEC18B, EXOC8, UQCR10, MRPL45, PAXIP1, TIMCC, NBPF3, PDCD6IP, TP53RK, MAEA, PYROXD1, MRPS7, FKBP1A, MRPL54, MRPS27, MRPL14, MRPS11, NELFE,
PSMG1, CENPE, CINP, MRPS14, TAMM41, OR2M3, NUDT4, SLC4A7, DCTN1, DHFR2, SUCO, DPY19L2, SRSF10, CFAP20, CSDE1, ZNF763, OR1D2, GAR1, INTS13, RRP9, MRPL16, COASY, ANAPC15, LAMTOR2, SMG6,
OR2T3, NOS1AP, H2BC14, ZNF284, MRE11, SCAP, TSFM, TUBB3, DLG1, ANKS6, ORC4, CWC25, ATRIP, FARS2, PTPN11, DDX52, HSD17B12, GPR17, TMSB10, ILK, DNAJC9, DDX19A, CHGA, RPF1, SUPT4H1,
YEATS2, FOXD4L6, PDE4DIP, NOLC1, SPDYE1, ELP4, EXOC7, OR7A10, SRPRB, CMKLR1, THOC6, POC1A, CXCL14, ODR4, CENPS, UBE2D3, NDUFA11, SNRNP40, PTCD3, RMI1, MFN2, KLHL11, EARS2, EIF1, ZC3H3,
SLBP, RPP38, DNAJC8, KRTAP5-7, DNM1L, TRPV3, MTR, KRTAP4-2, CDRT15P3, ZNF687, NPM1, TUBA1A, USP7, XPO5, TSLIG3B, RBX1, GPI, NPIPA1, H2AC12, DEK, IYD, NUP58, USH1G, C3orf38, ZFP69B,
MRPS34, RPL30, DDA1, ACTR1B, HLA-C, MRPS6, CCDC9, CXXC1, HAPLN2, EXOC2, SET, SMARCE1, ATP6V0D1, C16orf86, INO80, MCRS1, XYLT2, CASQ1, RICTOR, MRPS16, EMC4, OR8D1, POU5F1B, MRPL36, BBLN,
B3GNT3, COG8, OLFML3, LSP1, ACTR3, RINT1, CWC27, SDHAF2, METTL1, WDR83, ZBTB7A, STX4, HAPSTR1, MRPS35, ACHE, FRG2, RRP36, ATP5F1B, PDPK1, RNF5, ARPC2, CDK4, ZNF335, NR2C2AP, ZNF468,
PPM1E, 729574, ZNF692, YY1, SAP130, UFC1, DNAJC13, PSMG2, STT3A, NDC1, RABIF, UFSP2, NUP35, TBC1D3F, CCDC144NL, PXN, COG1, CAPRIN2, BHMT2, KCNC3, LCE1B, IGF1R, CSNK1A1, RMND5A, RPL28,
STAT5A, MRPS12, HEMK2, TUBD1, NDUFB6, RARS2, SLC35G6, ARF1, PIP5K1A, BCCIP, NPB, ADAT3, VPS35, METAP1, MRPL2, ELOA3BP, PSD4, SLC9B1, ARF6, STRIP1, CTU1, OGDH, H2AZ1, OR4E2, TKT,
OR10Z1, YPEL1, SLC38A7, MARS2, CBX1, PTPMT1, INS, NDUFS1, KRT18, CADM4, CENPP, H3-3B, GOLGA8K, CORO7-PAM16, OGFOD1, SNRNP48, ACOT12, SLC39A5, WDR24, PPP1R15B, RCOR1, MRPL28, PNKP, MRPS5, NDUFA8,
CCDC78, OSBP, COPE, CRACD, ARID3A, MT2A, ZFC3H1, PLEKHN1, ASF1B, NDUFB7, CHMP1A, RPL13A, C1QTNF4, C8orf44, CDH5, NUMBL, COX6C, SEPSECS, SDHC, CPNE7, NAGLU, CEP43, TUT7, CTBP2, PPIA,
MRPL50, POLR1G, COX5B, GLRX5, ESPN, LAMTOR4, SLC4A5, NDUFA6, AKR7A3, GFM1, NDUFB8, CACNB3, PLEKHG3, MRPS31, MARCHF5, COX10, BRD8, EDAR, BRCA2, MRPL17, MRPS2, CCDC159, PPP2R3C, LCE3C, SMCR8,
PNO1, SMG7, MRPL13, ZNF33B, BOLA2, PC, TNNT1, TGFB1I1, CAP1, MRPS10, DPY30, H2AC4, MKNK1, CNEP1R1, PABPN1L, NFRKB, SCD, DPM2, TUBA3D, PSMD9, EEF1B2, GEMIN2, MED21, ARPC4-TTLL3, UBXN4,
SLC25A10, CDCA3, HS3ST6, MED31, SAMM50, PPIL1, NPIPA5, RPS21, MYADM, TUBE1, SRRM4, MRPS22, NDUFAF3, ZNF382, LENG1, DOLK, SSB, RPL29, ABCG1, AHCYL1, UBALD1, BECN1, NGDN, PRAMEF17, RANBP3,
C1orf216, DNAJB1, BCAN, JHY, EIF5B, NFATC2IP, ADAT2, CKAP2, PRUNE1, KRT8, BPTF, SLF1, GPATCH1, HCRTR1, ELOC, PRPF39, BTF3L4, MRPL46, MTRNR2L1, SMPD3, SARS2, GPX5, CLK2, E4F1, TUSC3,
RNF14, HEXIM1, THAP12, CHLSN, WDR33, PKN2, CHTOP, PRP4K, PABIR1, HMGB1, TIPARP, ZFP1, CEP152, POP7, COL11A2, GSTT2B, TADA2A, RNF4, SCAF8, SLC16A5, DDX1, RBM33, NPHS1, NPEPPS, PRR5-ARHGAP8,
INTS6, DDTL, OST4, BRK1, FZR1, HOXA13, CNOT2, MEX3A, LARS2, LAMTOR3, FOXM1, OR11H1, PGPEP1, CYFIP1, SP3, MRPL22, IPPK, RARRES2, ZNHIT1, ADRM1, MRPS9, EIF3J, CTAGE9, NMT1, NEMF,
LSM12, FADD

Screen: Cell-essential genes in NCI-H838
To identify gene hits at an FDR < 0.05, ORCS estimated FDRs for the CERES Avana dataset using customized gold-standard positive and negative sets of genes. The custom positive set included genes essential in at least 90% of cell lines in both the CERES Avana dataset (PMID:29083409) and the 10 lines included in Bertomeu et al. (PMID:29038160). The custom negative set included genes essential in zero cell lines from one of the two datasets and in <=10% of the other dataset.
Cells: NCI-H838 (Lung Adenocarcinoma Cell Line)
Setup: Timecourse, 21 Days
Phenotype: cell proliferation
